Set: FDXR
Species: Homo sapiens
Database: Harmonizome dataset LINCS L1000 CMAP CRISPR Knockout Consensus Signatures
Description: ferredoxin reductase. This gene encodes a mitochondrial flavoprotein that initiates electron transport for cytochromes P450 receiving electrons from NADPH. Multiple alternatively spliced transcript variants have been found for this gene. [provided by RefSeq, Apr 2012] (NCBI Entrez Gene Database, 2232)
Link: https://ncbi.nlm.nih.gov/gene/2232
Set type: gene perturbation
Association: gene-gene associations by differential expression of gene A following perturbation of gene B
Measurement: gene expression by L1000 assay

Increased expression (250):
ZDHHC6, LCN2, GNAS, LTF, TIMM22, CEMIP, WLS, ALOX5, SERPINA1, TACSTD2, OLFM4, XIC, ZBTB18, KLK10, CCL20, MLPH, SOX9, SPOCK1, ACP3, PLAAT4, RNF167, SCN3A, HNMT, GREB1, NEBL,
S100A14, CFB, DACH1, H1-0, TMEM158, CFI, SORD, CTNND1, S100A12, LUM, KLK3, PLK2, GABRP, RUBCNL, SERPINB2, KLK6, PRUNE2, PCP4, SERPINA5, IPO13, RALB, CTSH, KRT7, TPM4, PDZRN3,
CDC42EP3, SELL, LGALS3, PRDX3, REG1A, GPX1, IFITM3, LRIG1, GRIA2, SLC5A6, SH3BP4, TGM2, EMX2, AZGP1, DDAH1, MYB, TARP, MOSPD1, IDH2, CNTN1, STK26, PDZK1IP1, SHISAL1, TMC5, SH3GLB2,
RNASE2, ABLIM1, PSMB9, KLK2, WT1, KLK11, NEO1, CALR, DNMBP, COL9A2, GOLM1, PTMS, MIOS, PDLIM3, YWHAE, NKX3-1, SHOC2, CHD7, PEA15, S100A8, STK38L, SHTN1, CXCL1, MTUS1, MICAL2,
DNAJC12, MMP7, CHI3L1, TES, C2, FCN1, MSLN, GFAP, DCT, TMPRSS2, CDH2, EIF5A, MEIS1, DHCR24, PIEZO1, PKM, SLCO1B3, CLDN3, VTCN1, ZNF410, SUPV3L1, PRG2, SC5D, KRT8, RGS4,
ALDH4A1, CAPG, TRIP6, NCAM1, MARCKSL1, CNN3, BIK, GABBR1, EHF, KLK7, ALB, ST6GALNAC5, EVI2A, ALCAM, REXO2, LST1, ZSWIM8, WFDC2, ARHGEF3, REG1B, FABP7, NPC2, ARL8B, GMPR, MSMB,
TGFB1, FOXA1, HNRNPH2, ARF3, TRIB2, REG3A, ORC5, CLDN4, TIMM9, MGAM, TMPRSS4, GALNT3, CEACAM8, NPM3, PLAT, TCEAL2, SARS1, G3BP1, KLK5, PLOD2, TGFB1I1, MICU1, PDLIM5, PPP1R3C, WWC1,
GPM6A, EPHX1, CYP4F3, LGR5, NEDD4, MS4A3, LAT2, ACSL5, HPSE, MBOAT2, GDF15, CNOT3, DIPK1A, TMEM164, GALNT1, SEC14L2, DPEP1, RRAGD, HPCAL1, CHP1, PLS3, MINK1, SLC25A46, CHST2, DEFA4,
SCGB1D2, PTK2B, HPN, TNFRSF12A, DEFA5, ADAMTS5, ITGAM, MUC16, CRYM, PFKM, TM7SF2, SCG5, DUOX2, CYP17A1, RNF43, ARMCX1, FOLR1, S100A9, MUC1, PRKD1, BTG2, PRKCI, TDO2, PTPRO, IL1R1,
NAV2, ATP2C1, TCN1, NOP10, TNIP1, PODXL, DEFA6, DHX32, ERLIN1, SNCA, PDP1, PHLDA2, CUX2, SLC4A2, MAP2K1, VAV3, DRAM1, CXCL3, YAP1, TMEM176A, MYRF, BUB3, CD200, PRSS8, TSPAN15

Decreased expression (250):
SYNGR3, FABP4, RPS4Y1, CLU, PPARG, TSPAN13, ID1, EIF1AY, ITM2A, CHEK2, KDM5D, CFD, FABP5, AKR1C2, TGFBR3, NTRK2, PTGER4, ZNF652, UGT2B17, CXCL14, TFPI, CFH, ALDH1A1, IGF2BP3, AKR1C1,
AQP1, TOB1, ADH1B, ACTG2, GAL, USP7, GUSBP3, TP63, SLC26A2, IL7R, ADCY3, VWF, LY75, CYP26B1, CCR7, NDN, CARMIL1, OLFM1, FGFR1, ABCC3, SYT1, APOLD1, NELL2, SLC6A8, TMT1A,
PAPSS2, EDNRB, TIMP3, ADGRG2, NEFH, KRT20, PLPP1, KIF14, SFRP1, NBPF10, TAGLN, EIF5B, GPX3, PDK4, CLEC3B, PIP, NPY1R, NPIPB3, RASA4, BIRC3, DDX3Y, ADIPOQ, GLTP, ZNF721, TMEM47,
GAPDH, CBX1, COG7, ARL14, ACKR1, TRIM14, FN1, BMP2, SDC2, ABCG2, CAV1, PLTP, GPM6B, RCAN2, ABCA8, SIRT3, LARS1, TENT5A, NTS, RBM3, ARHGEF40, CTSC, LCP1, HSD17B2, FHL1,
SNX11, DMD, TCIM, PDPK1, MERTK, SPRR1A, PCSK5, PLIN1, CDR2, THBD, MFAP4, FGFR3, CPT1A, PPIG, TGFBR2, UCHL1, MTCL1, POLR2D, CKS1B, LAMA4, PDZD2, NAAA, TWIST1, STUB1, PDE3B,
PTPRN2, ITGA6, MAGEA1, RET, ACKR3, ATP8B1, SPRR1B, MGST3, NLRP2, IRF4, VPS28, RHOF, ACOT7, GNG11, KRT13, AQP3, EPB41L3, CHRDL1, MAGEA12, MMD, GPR171, UGT2B15, NMRK1, PXDN, PIR,
SPRR2B, APOD, CAV2, NETO2, CGA, BTNL8, JAM3, MYLK, ABCB1, KLF5, STK10, MYH11, ID3, CD96, SH2D2A, UBE2I, OAZ1, MAGED1, RGS5, RBM34, IGSF3, ANO1, OCRL, PRKCZ, SPARCL1,
ZNF160, CAVIN2, PRR4, POLG2, CD36, SVEP1, PRPH, DHRS11, TCF4, FBN1, TMEM204, GALNT14, AHR, NLGN4X, CIDEC, SLIT2, CD40, HMGCS2, RAB11FIP1, GTF2H2B, FCGBP, AIM2, DNMT3B, ASAP1, FADD,
F2R, ADM, FAM13A, CDC14B, NCK2, RMND1, LRRFIP1, ANKS1A, EMC2, PRDX2, ADIRF, COL2A1, AQP8, MT1M, FBLN5, FBLN1, NDNF, COQ8A, MRPL28, BRD2, MAGEA3, DCTPP1, CARHSP1, HSPB8, NNMT,
USP11, PRDX4, CHP2, CDCA3, ITPR3, LAPTM4B, PTCH1, UNC45A, APOBEC3B, UBE2G2, DDX21, GDE1, FBLN2, SPRR3, SLC27A2, FBXW12, ADCY9, NUCKS1, ABHD3, ZNF665, POLR3K, LPAR1, AKR1B10, TATDN2, ADGRG6
